LJP006 HS578T 3H-PD-173074-10
Homo sapiens, Enrichr library LINCS L1000 Chem Pert

Set type: genes differentially expressed after treatment with a drug or compound
Resource: https://clue.io/

Up-regulated or higher (32):
AKAP7, AOC1, ASNS, CCNG2, CHAC1, CLCA1, CPA3, CXCL13, DDIT4, DENND2D, DNAJB2, GADD45B, GSTM3, H1-0, HERPUD1, IGKV1-5, IGKV3-20, IGKV4-1, IGLV2-23, IMPA2, JCHAIN, KLF4, KLF9, MAP7, NFIL3,
PCK1, PEG10, RAB9A, TPSAB1, TPSB2, TSC22D3, TXNIP

Down-regulated or lower (36):
AKAP12, AZGP1, BCHE, BCL11A, CD200, CDC25A, CDH2, CEMIP2, CXCL1, DKK1, DUSP6, EDN1, ENC1, FOSL1, HMGA2, HSP90AB1, HSPA8, HSPH1, IER3, IGFBP2, LAMA3, LAPTM4B, NCALD, NID1, NT5E,
OXTR, PHLDA1, PI3, PLCB1, PUF60, RGS4, SFRP1, SYNM, TLR4, TRIB2, YWHAZ
